Organism: Mus musculus
Source: Enrichr library Gene Perturbations from GEO
Set type: genes differentially expressed after knockdown, knockout, mutation or overexpression of the named gene
Resource: http://www.ncbi.nlm.nih.gov/geo/

Up-regulated or higher (280):
Aadacl3, Acad11, Acvr1c, Adam19, Adam21, Adck2, Adgrf4, Afg2b, Airim, Alas2, Alkbh4, Aloxe3, Amhr2, AMY2A, Ang, Ankrd16, Ap1g2, Aplnr, Arl10, Armcx4, Armcx5, Asb5, Atf3, Atic, Atp5mg,
Atp5po, Atp6v1g2, Bcl2l15, Bmp15, Btg2, C17ORF100, C1ORF111, C1ORF21, C1QTNF9B, C2ORF47, C3ar1, C8ORF48, Calhm1, Catsper2, Cav2, Cavin3, CCL3L3, Ccnb1, Cd53, Cd68, Cd86, Cdcp1, Cdkn2c, Ceacam19, Cebpg,
Cenatac, Ch25h, Chkb, Chst1, Clcn1, Clec11a, Clec5a, Clec7a, Cmc4, Cnot3, Crygd, Cwf19l2, Cxcr6, CXORF21, Cyb561d1, Ddit3, Dnase1l2, Dpyd, Dstyk, Dtna, E2f1, Edem2, Efcab5, Eif5, Eno1,
Espl1, Exosc3, Fancf, Fancl, Fbxo27, Fbxo4, Fbxo44, Fbxo47, Fgfbp1, Fkbp7, Flrt3, Ftsj1, Gabra2, Galk2, Gas2, Gdf3, Gfod2, Gjb1, Gpnmb, Gpr19, Gpr62, Gpr85, Gprasp1, Grm5, Gsta5,
Gtf2f1, H2bc1, H2bc11, H3c8, H4c3, Harbi1, HBE1, Helt, HIST1H2BD, HLA-DMA, Hspb3, Hspbp1, Imp3, Impg2, Isca1, Itgb1bp2, Itprid1, Itprip, Jun, Kcnj2, Kcnrg, Kcnt2, Klhl28, Klhl4, Lag3,
Las1l, Lcmt2, Lgals4, Lhx9, Lilrb4a, Lin28b, Lum, Lyz1, Magel2, Map3k8, Mccc1, Mpeg1, MRGPRX4, Mrpl17, Mrpl41, Mrps28, MS4A6A, Mthfs, Mttp, Mtx3, Mxi1, Nanog, Nanos2, Ndufb3, Ndufb4,
Neil3, Nps, Nrp2, Nyx, Oas1b, Omg, Opn3, Or1a1, Id3, Or1j4, Or2a25, Or2at4, Or2b11, Or2b2, Or2h2, Or2t6, Or2y1, Or3a1, Or4c12, Or4d10, Or4f15, Or4f6, Or4k15, Or4m1, Or52b2,
Or52b6, Or5b12, OR5L1, OR5P2, Or6c65, Or6k2, Or6s1, OR7A17, OR7C1, OR8G1, OR8H2, Osbpl5, Otud6a, Ovgp1, Pabpc4l, Pank4, Pcdhga9, Pcgf2, Pcolce2, Pdss1, Pgk2, Phex, Pigt, Pla2g4e, Plek,
Pmch, Polg2, Pop1, Ppp4r1, Prelid1, Prmt6, Prss1, Psmg3, Ptprr, Rab24, Rasef, Rbks, Rbm10, Rbm41, Rdh14, Rfx3, Rnpc3, Rock1, Rpain, Rpgr, Rpl14, Rpl35, Rpl35a, Rps15a, Rps25,
Rps6kl1, Rpsa, Rsad2, S100a10, Sema3a, Senp8, Set, Sfmbt2, Sfxn2, Spp1, SIAH1, Six6, Slc37a1, Nat2, Slc39a2, Slc7a3, Sp140, Spata1, Spin4, Spry3, Ss18l2, Stk31, Stk32a, Sumo2, Sympk,
TAS2R10, TAS2R13, Tbcc, Tcea2, Thtpa, Timm13, Tm6sf2, Tmed5, Tmem156, Tmem60, Tmem86b, Trim16, Trim7, Txnip, Txnrd2, Tyw1, Ube2g1, Uckl1, Ucp1, Uevld, Usp40, Utp3, Vezt, Yipf6, Zfp146,
Zic4, Zkscan14, Zkscan6, ZNF567, ZNF616

Down-regulated or lower (320):
Acta2, Actr10, Actrt2, Adamts4, Adgra3, Adi1, Agt, Ahi1, Aim2, Ajap1, Ak5, Akap5, Alk, Ano3, Anxa1, Ap1s2, Aqp1, Arhgap26, Ark2c, Asprv1, Atm, Atp2b4, Bcl6, Bhlha9, Brs3,
C10ORF10, C12ORF42, C14ORF93, C17ORF107, C18ORF8, C1ORF194, C3ORF14, C5ORF49, C6ORF15, C8ORF74, C9ORF116, Ca12, Ca5b, Ca8, Cab39l, Cacna2d3, Calb1, Calb2, Camk2a, Capsl, Cbr1, Ccdc34, Ccr7, Cd302, Cd59a,
Cdc23, Cdh20, Cdh9, Cdkl2, Cds1, Celsr3, Cemip2, Cfap184, Chad, Cidec, Cldn2, Cldn9, Clec10a, Clgn, Clic6, Clrn3, Cntn1, CNTNAP5, Cpne4, Cpne6, Cpne8, Crabp1, Csta1, CYP2J2, Cyp8b1,
Dclk3, Ddx3y, Deup1, Dgkk, Dnali1, Drd1, Drd2, Dusp5, Dynlrb2, Dzip1, Ebf1, Edem1, Efcab7, Efnb3, Egr3, Egr4, Elf1, Elfn1, Elovl7, Enpp2, Epb41l5, Ephx1, Eps8l1, Esm1, Exoc4,
Faim2, Fam81a, Fank1, Fbln2, Fcrl6, Fgd2, Fgf15, Fgf22, Folr1, Fpr2, Fras1, Frzb, Fxyd1, Fxyd7, Fzd10, Fzd7, Gabrq, Gbx1, Gdf10, Ghsr, Gjd3, Gltpd2, Gnal, Gng13, Gng4,
Gng7, Gpbar1, Gpr17, Gpr88, HBG2, Hdac7, Hdac8, Higd1c, Hmgb4, Hook3, Hs3st3b1, Hsd17b2, Hspb9, Htr1d, Dap, Ift74, Igf1, Ikzf1, Il18, Insl3, Iqcf5, Isx, Itpka, Kcne2, Kcng1,
Kcnj13, Kcnj4, Kcnj6, Kcnmb1, KIAA0408, KIAA1211L, Kif6, Mafa, Krt18, Krtap3-1, Lgi2, Lhx8, Lima1, Lrit3, Lrrc23, Lrrc3c, Lss, Lta, Lypd1, Mafg, Magee2, Map2k1, Mcee, Me2, Mepe,
Mical2, Mlf1, Mmut, Moap1, Morn3, Mpnd, Mrap2, Mrps35, Msx1, Myl2, Ncr1, Ndst4, Neto1, Neto2, Nexn, Ninj2, Nkx3-1, Npas2, Nrsn2, Nucb2, Nxph3, Ogn, Omd, Or10a5, Or10g9,
Or10j3, Or11h6, OR13C8, OR1J2, Or1n2, Or2c1, Or4d5, Or51a7, Or56a5, OR56B4, Or5d14, Or5m3, Or6b1, Or6n1, OR7A5, Or9a2, Or9a4, Or9q2, Oxtr, Pcbp3, Pde7b, Peg10, Pgm1, Phyhip, Pip5k1b,
Pitpna, Plekhb2, Plpp4, Plxnc1, Poglut3, Ppargc1a, Ppib, Ppie, Ppp1r1b, Prss35, Ptbp2, Ptchd3, Ptk2b, Ptprm, Rab40b, Rasgrf1, Rasgrp1, Rassf10, Rec8, Reep3, REN, Resp18, Rgs21, Rgs4, Rpl15,
Rpl9, Rpp25, Rrm2, Rtl9, Rxfp4, Rxrg, SAA2-SAA4, Scd1, Scgn, Scn10a, Serpine2, Siah3, Slc13a4, Slc17a7, Gda, Slc25a41, Slc2a12, Slc35d3, Slc4a10, Slc6a7, Smad6, Smarca5, Smpdl3a, Snap25, Sncb,
Socs7, Sostdc1, Sp9, Spag6, Spata18, Spon1, Sprn, Spsb1, Sptlc2, St8sia5, Sulf1, Syt6, Sytl5, Tac1, Taf1, Tas2r131, Tax1bp3, Tgfa, Thy1, Tlx1, Tmem126b, Tmem132d, Tmem183a, Tmem196, Tmod3,
Tnfsf4, Tom1, TPD52L3, Trh, Trim9, Trpc7, Tshr, Ttpa, Ttr, Tuba4a, UGT1A4, Unc13c, Ust, Utp18, Vsnl1, Wdtc1, Wrn, Zdhhc19, Zfp521, ZNF469

Gene set: Ptbp2 KO mouse GSE47565 sample 2876
Study: GSE47565
